CPC010 HEPG2 6H-vorinostat-10.0
Homo sapiens, Enrichr library LINCS L1000 Chem Pert

Set type: genes differentially expressed after treatment with a drug or compound
Resource: https://clue.io/

Up-regulated or higher (180):
ABR, CXCL11, RIPOR1, ALAD, ANK2, CIB2, AKAP17A, ATXN2L, C1QA, APAF1, CD4, ZNF586, C5, NEU2, FAM50B, GALC, LDLRAP1, CLEC16A, ARF3, AHCYL2, PMPCA, LETM1, DLGAP1, CREBL2, CD8B,
GADD45A, CA4, CCKBR, BIRC2, ALDH18A1, EDEM3, CA12, GHR, PPIG, APBA1, ATP6V0A1, FBXO24, PTPRF, CALCRL, REEP4, KCNQ1, RARB, PAGR1, ETV2, RETREG2, ATP2B2, CYP11A1, DLEC1, HES1, PNLIPRP2,
ITGB3, FKBP3, SLC5A6, MTCL1, PRAMEF11, PLS1, GPX1, MAP3K4, DTNA, MARS1, HDAC6, PROM1, NR4A2, GTF2H3, NR0B2, IGHM, CCND2, CD3E, ATN1, ARHGAP28, APOE, CYLD, LIN7A, GABRA6, PRPF18,
RPA1, NR0B1, CHMP6, ARL4C, EIF2D, ACAT2, GNAI3, KATNA1, ZNHIT6, APIP, ITGA10, BCL6, BNIP3, LOC220594, COL4A3, OSGIN1, IL17RC, ALAS1, LAMA3, LDAH, IQCH, NPEPL1, C1QB, ZSWIM1, CYP51A1,
ST3GAL6, FAM174C, TAF9B, BAP1, C3orf36, PRUNE1, FUT1, CTSS, NCOA3, TAF7L, TEDC2, GRTP1, STX1A, CDKN2A, LIMCH1, DGCR8, HIC2, XRCC4, CCNA1, ZNF783, CRYGC, HSPH1, RFX1, PTMA, DNTTIP2,
DST, CADM4, DNASE1L3, HAVCR1, ZNF593, KAZN, TLL2, FBXO9, BAX, AAK1, MELK, C2CD2L, HFE, CHRNA2, DKK3, DHRS7, CREG1, FOSL2, DNAH3, ISOC1, TBXA2R, NR2F6, ALDH9A1, CAPN9, PLPBP,
ZSCAN5A, ATP6V0A2, F10, CRYGA, ZNF79, WWC2, RREB1, CA5BP1, EI24, GRN, ZNHIT2, PPIB, AGRN, AGL, ZNHIT3, COL18A1, CCNA2, CCNB1, CRYGB, EPHA3, VWA7, BZW1, ARID1A, CD2BP2, PRX,
CCDC144A, CXCL10, PATJ, ADAM23, HTR5A

Down-regulated or lower (127):
EBP, GINS1, FPGT, CACNA1I, CCNP, NPR2, FAM149B1, ACTR2, HTT, CDX1, P3H2, ASAP2, FGA, GPR137, CDK5RAP3, AASDHPPT, RPN1, ACTR5, SH3BP5, TAX1BP3, ACTN4, FAM163A, ATP6V1E1, CRYZ, ERAP1,
CYP2A7P1, EHD2, BAHCC1, CAMSAP1, JMJD6, CSPG5, OR1A1, DIAPH1, ABCE1, SHTN1, OR7C1, ARHGEF7, ANKRD12, DCAF8, CLEC7A, CTNND1, FAM153A, ASGR2, SMNDC1, APEH, ARHGAP25, DVL2, DNAJC6, MNAT1, DMAC2L,
DHRS7B, CISD1, TMEM161A, PIGF, RAB11FIP2, ATXN7L1, HLA-DMA, ADSL, PRR15L, EIF5A, GTF2H5, EPS15, PREPL, EP300, AKR1C1, OXA1L, BMP4, BBS7, APOC4, CDHR1, EXOSC4, CYFIP2, NTRK2, CRB1, ATP2B4,
CTRL, UBE2L6, ERGIC3, DUSP10, ELF5, AP2S1, BEX4, METRN, ARL2BP, CACNB1, PUM2, CD81, GNPDA1, ERLIN1, ASMT, ABL2, DPYSL4, BMP5, DSP, COA1, CADM4, TMCO1, RFX5, ARID4B, CCDC93,
C11ORF48, LPGAT1, STAT5B, FBXO11, CCDC88A, TGFB1, CPSF7, ATG3, CASKIN2, B3GALT1, CBFA2T2, ADAMTS8, C1orf50, IFNA2, NMT1, CASP3, ARID5B, FGFR2, AURKA, PAN2, LINC01565, PSMD10, CLN3, MYO1F, DIPK2B,
ATP5MG, NUSAP1
